# KU-C103654

Organism: Homo sapiens
Source: Enrichr library LINCS L1000 Chem Pert Consensus Sigs
Set type: genes differentially expressed after treatment with a drug or compound
Resource: https://maayanlab.cloud/sigcom-lincs/#/Download

Up-regulated or higher (243):
TECR, NDUFB7, C1S, C3, PRDX2, DHRS11, ARHGAP6, FABP4, PPL, GASK1B, IMPA2, LSM5, CLDN1, ADRB2, CITED2, XRCC5, NRP1, FRZB, AGR2, SEMA3A, APOA1, ANPEP, SLCO3A1, SPARCL1, FABP5,
TGFBR2, TGM2, CLDN5, ARPC4, HNMT, ROBO1, ALDH1A2, TFPI, NR4A2, CDC20, CDH1, SNRPD3, FDX1, CEACAM6, CPE, RARRES2, VPS28, KDM5D, IL33, GPX1, GABRE, HHEX, CIB1, CD99, CTNND1,
SDC4, TIMP3, TUBB2A, HOPX, ABL1, TMEM248, TUBB3, ZWILCH, ITGA5, HBB, SERPING1, AXL, JAG1, CREB3L2, CALD1, CD93, CDH5, NQO2, AKR1C2, IDH1, LGALS3BP, EIF1AY, UAP1, BTG2, RAMP1,
FSCN1, ZDHHC6, SKP1, SMIM8, LMBRD1, AKR1B10, NDC1, TRIB2, POLE3, AKR1C1, VWF, PPP2R1B, CNN1, PER2, TMPRSS2, VAMP8, C2CD2, WNT5A, STAB1, ASPH, AQP1, CORO1A, SELENBP1, DDX10, GATM,
GOLT1B, ZFP36L1, ANXA1, ALDH1A1, CALCRL, NEBL, PLN, SOWAHC, SLC19A1, GPX3, TNC, RAB14, PID1, PCK1, MALL, AOC3, DCBLD2, HSD11B2, CKS1B, PDSS1, MKNK2, CCNA2, BAG1, SLC43A3, CTSZ,
RPS4Y1, CFD, CRK, CLU, CYB5A, SORBS1, NUP85, KRT13, MYH11, ST6GAL1, CXCL1, EPHX1, MRS2, LRIG1, STUB1, YAP1, FZD5, A2M, CSRP1, SFTPA2, BPHL, LPAR6, IL7R, FN1, KIF5C,
CHRDL1, CLDN7, OLFM1, KHDRBS3, PALLD, PLAU, SELENOP, IFRD2, PEBP1, EFNA1, EPAS1, CXCL3, GNG11, MAFB, SPP1, CXADR, AQP3, FOXF1, SORD, F3, IFNGR1, SLC2A4RG, ADH1B, GATAD2A, EDNRA,
STOM, OLFML2A, SMAD4, IGFBP5, SVIL, TGIF1, ALDH1A3, PLPP1, VSNL1, CDK6, CRIP1, PTP4A1, IL1R1, PTPRG, THY1, CLCA4, CAPZB, ADIRF, DPYSL3, RGCC, RASL12, CTSC, GIMAP6, CCL21, ACAT1,
EMP1, MOCOS, DDX3Y, MPZL2, SFRP1, ACOX2, CRYBG1, TACSTD2, PLPP3, AUTS2, HOXA10, MAL, CADPS2, PLVAP, CNOT4, MAPK13, MCAM, CYP4B1, MGP, RPS6KA1, PSMF1, NR2F1, NME4, SV2B, CHN1,
DEFB1, CDC42, PGD, ID3, ARHGEF3, DDX39A, EPCAM, ID1, KRT18, CNN3, SPOCK2, MAP4K4, GSTT1, CAST, IGFBP6, CCL20, PRDX6, TM4SF1

Down-regulated or lower (245):
ABCA2 ABCA5 ABCC10 ACTA1 ADM AIM2 AKT3 ANO3 APOL1 ARAP2 ARHGAP33 ARPP21 ASCL1 ASNS ASRGL1 ATP2B2 ATP6V0A1 ATP8B1 BAG3 BASP1 BGN BHLHE41 BICC1 CA12 CA2
CA9 CAPN3 CCDC86 CCNA1 CD8A CDC25B CDKN1B CDV3 CEMIP CHI3L1 CHI3L2 CLCA1 CLTB COL11A1 COL6A2 COL9A2 COMP CREBL2 CSF2RB CTSK CTSS CXCL13 CYB5R1 CYB5R2 CYP1B1
DAB2 DACT1 DAPK1 DCT DDIT3 DDX21 DLK1 DMPK DMXL2 DNAJC12 DTX4 ENAH ENO2 EPHB2 F12 FAM8A1 FAP FAR2 FCGR3B FOXD1 FUT8 FXYD3 FZD2 GAD1 GLB1
GNA15 GPER1 GPR143 GPR88 HAPLN1 HEPH HERC5 HERPUD1 HLA-DOB HMOX1 HPGD HS1BP3 HSD17B2 HSP90AA1 HSPA8 HSPH1 HTATIP2 IFI27 IFI6 IKZF1 IL2RB IL32 INPP4B INSIG1 IPO13
ITGA10 ITGBL1 KAT2B KDELR3 KIF1A KLF10 KLHL41 KLK10 KLK11 KLK5 KLK7 KRT14 KRT23 KRT34 KRT5 LACTB2 LAMP5 LAPTM4B LCN2 LGR5 LIMA1 LMCD1 LOX LOXL2 LRRC15
LY75 LY96 MAPT MB MCTP1 ME1 MFAP2 MFAP3L MGLL MIA MINK1 MLLT11 MLLT3 MMP7 MMP9 MN1 MNAT1 MNDA MRPS16 MUC5B MYB MYBPC2 MYH10 MYL1 MYL6B
MYO1D MYOZ2 NPDC1 OBSL1 OPTN OXTR P4HA1 PADI2 PDE10A PDE4DIP PDGFRA PFKM PFN2 PGGHG PHACTR1 PIN1 PKM PLAGL1 PLBD1 PLPPR4 PLS3 PNMA2 PNMA8A POLR2I PPM1H
PRAME PRKAR1A PRKD3 PROM1 PRR16 PSAT1 PSG5 PTPN11 PUDP PXMP2 QPCT QPRT RAB15 RAB29 RAB40B RASGRP1 RBM34 RCN1 RGS1 RGS2 RGS4 RRAGD RTN2 RUNX1 RYR1
S100A12 SCD SCD5 SCGB2A1 SCN3A SELL SEMA3C SEZ6L2 SFXN3 SIPA1L1 SLC25A24 SLC26A2 SLC67A1 SLC7A5 SLC7A7 SMC1A SMPX SNX10 STC2 STS SULT1C2 SYNGR3 TBCB TCN1 TEX10
THBS2 TMEM147 TNNI1 TNNI2 TNNT1 TOX TPBG TRAF5 TTC39A TTN TYRP1 UCP2 UGCG UGT2B17 VAT1 WDR19 XAF1 ZIC1 ZNF146 ZNF302
